Gene set: RYK knockdown 96h A375
Species: Homo sapiens
Database: Enrichr library L1000 Kinase and GPCR Perturbations
Set type: genes differentially expressed after knockdown, knockout, mutation or overexpression of the named gene
Resource: https://clue.io/

Up-regulated or higher (300):
IGSF9B, RPL7A, SCNM1, FASTKD2, S100A13, FBXO22, LOC100130741, ADGRB3, SUV39H2, BLZF1, IQCK, GLRA1, TNNI3K, IFNA2, CRYBA2, SENP6, PRPS1L1, FBRS, H2AC15, COLQ, FAM186A, VHL, CCDC121, GAS8-AS1, MGC4859,
NPVF, PCDHA6, AKAP3, SCN7A, THAP9, KNL1, SETDB1, ZNF214, CDK2, RPSA, PIN1P1, MAGIX, MAS1, PRKG1, MAGEB3, NYX, PSG3, MEF2D, PDHX, KERA, INPP1, RPLP1, IL4, EIF4E2, OBP2A,
ZNF197, OR1E1, MIP, FTSJ1, HMHB1, OR11A1, RNF17, HRK, NTRK1, GIPR, RARS2, OR2F2, SNTG2, FAM204A, PAPOLB, INSR, TRMT44, BTC, SHANK2, MKLN1, OCM2, PHLPP1, DGKE, MAK, ZNF460,
TRMO, CDH9, KIF24, LOC284244, EEF1E1, NUFIP1, ACOT11, BPESC1, RPS10, UNC93A, PAPPA2, PIK3R4, TEX12, RNF8, RHEB, VENTXP1, CFAP43, SLC25A42, ZBTB33, GATA3, CAMKMT, CFAP68, IQCH, TICAM1, KDM6B,
RBMXL2, LOC100287387, PRR3, OR2J2, CDKN2D, NLRP3, SIGLEC8, ABCA11P, EFNA2, RPS18, LOC1720, TJP1, TIMM17A, PDZD7, SGCD, GATA2, MYO3A, CA5B, ATXN3, PDIA2, SLC19A4P, TRGV5, GLP2R, THPO, RFPL1,
ADGRF1, LIM2, NOX5, ATG2B, ID2B, SIX6, LOC100131825, STAMBPL1, PCDH11X, MCF2L2, DNAI4, URB1, MYL10, KCNMB3, KCNE1, PDC, PGK2, FAM234B, KDM4C, ZNF3, ADAM2, CDKAL1, GCM2, RAVER2, AGFG1,
SIT1, H2AC16, EPM2A, MROH9, MKRN3, GARNL3, GP5, OR7A17, EXOC6B, HUS1, HAND2, RAB7A, GFOD1, BRD7P3, CFAP44, FMO6P, GPR32, ARL4D, SP3P, GNRH1, ANKS1B, TIMM23, GOLGA8G, TMA16, IFNW1,
RPS12, PTH, KCNB2, TSPAN2, CSHL1, UBXN1, PRKAA2, TSBP1, TMC7, ASMT, EBNA1BP2, CDC42EP2, DRD3, MRS2, ZNF484, RNF40, TEX13A, IL23A, SERPINE1, NT5M, RYR2, HCG26, PHF14, SMG5, USP2,
LINC00837, PTGER3, STK38, OR2J3, RPS15, ANKRD7, RAD51B, SSNA1, SLC6A2, NEIL1, RPS24, SIRT4, CNTN5, GPR135, DNAJC6, PRDM13, IFNA8, TBX4, RPL32, GLRA3, NOX3, TAS2R9, CSH1, USP53, IRGQ,
ZXDB, C13ORF41, NOP14, MYO10, JHY, RBM25, GH2, CAPZA1, SRCAP, MAGOH2P, ZNF471, FBXO4, PURG, ZPR1P1, TNFAIP1, GSG1, KIF26B, FAT1, ATOSB, PPIA, USH2A, STEEP1, N4BP3, SPATA6L, CPEB3,
DTWD1, DLG2, CRYGB, MYLK3, EDA, TMEM222, CYLC1, ANP32CP, PPP4R3B, LRP2BP, ZNF225, OPN1SW, ALLC, FCGR1A, OR3A2, LARGE1, TACR1, SHCBP1L, OLAH, RPL41, LAMB4, CHRNB4, KPNA1, OR7E87P, PTPN1,
PROZ, KAT6A, CRYBB2P1, LOC100506935, UBR4, CCDC82, TEX15, ADCY9, SLC22A13, OPA1, NPHP1, TLN2, CELF3, HDAC6, PDE6H, RPS27, TBX1, RPL23A, RASSF8, OR7A10, IFT54, SH3BP2, LINC02249, GABARAPL3, H4C4

Down-regulated or lower (300):
AARS1, ACTG1, ADGRE3, AGRP, AKAP5, ALOX12P2, AMBN, ANGPT4, ANP32B, APAF1, ART1, ASIP, ASPH, ATP11A, ATP2B3, ATP6V0A2, ATRN, AVPR1A, AVPR1B, B4GALNT1, BIRC5, BLVRA, CASKIN2, CBX2, CBX8,
CCDC134, CCDC85B, CEACAM3, CEP131, CEP192, CFL1, CHRM4, CHRNA4, CHRNA6, CHRNB3, CIITA, CIRBP, CLCN2, CLOCK, CNDP2, CNGB1, COBLL1, COQ8B, CPSF1, CROCCP3, CYBC1, CYC1, CYP2F1, DAG1, DBF4B,
DCLK2, DENND1C, DENND4B, DIPK2B, DKFZP434A062, DNAH3, DNASE2, DOC2B, DPF3, DRD2, DSCAM, DSTNP2, DUS2, DUSP21, DUX4L8, DVL2, ECE1, ECH1, ELAC2, ELOA2, ELP6, EMX1, ERCC4, ESRRB, EXTL3,
FAABTP, FAAP24, FBXO42, FCER2, FGF6, FKBP14, FLJ11292, FOXJ2, FRS3, FSTL4, FTL, FZD4, G6PC2, GABRG2, GABRR2, GALE, GGA3, GIGYF2, GJA5, GLRA2, GON4L, GPATCH4, GPC1, GPR31, GPT,
GRIA3, GRIN2A, GRIN2B, GTF2E2, GUCA1B, H2AP, H2AX, HFE, HGH1, HIGD1B, HLA-DOA, HNF1A, HS6ST1, HTR1D, HTR4, IBA57, ICMT, ICOSLG, IFNA6, INCENP, INKA2, INPP4A, JRK, KANK3, KANSL3,
KCNAB1, KCNH1, KCNJ9, KCNQ3, KIF20A, KIF25-AS1, KIR3DX1, KLF8, KLHL22, KMT2D, KRT38, KSR1, KYAT1, LENEP, LIMD1, LIMK1, LINC01558, LMTK2, LOC100131298, LOC440792, LOC647070, LPAL2, LRP5, LRRC14, LRTM1,
LY6G6E, MAN1A2, MKRN2, MLLT10, MMRN2, MPL, MRPS16, MT4, MTFR1, MTHFR, MTNR1B, MTSS2, MUC8, MYO9B, NBR2, NDST2, NENF, NEU3, NFRKB, NOVA2, NPRL3, OAZ3, OGFOD3, OR52A1, OR5I1,
P2RX6, P2RY4, PAX7, PCDHA5, PCDHGA3, PCYT1A, PDE6A, PFKFB4, PGP, PHEX, PHIP, PIK3CB, PKD2L1, PLCB2, PLXND1, POU3F3, PPP1R2, PRDM16, PRDM5, PRICKLE3, PRKACA, PRKAR2A, PRKCE, PRR14, PRR34,
PRSS23, PTCD1, PTGER1, PYCR3, QTGAL, RASGRF1, RASL12, RBBP9, RBM12B-AS1, RCN2, RECQL5, ROR1, ROS1, RPA1, RPL19, RPL35A, RPL7, RREB1, RUNX2, RYK, SCN2B, SCN8A, SCRIB, SEC14L3, SIGLEC6,
SIGLEC9, SLC12A6, SLC13A4, SLC24A1, SLC26A6, SLC30A5, SLC66A3, SLC6A5, SLC6A7, SNTB2, SOX2, SPAG7, SPG21, SPPL2B, SSTR1, SSX3, SSX7, ST3GAL2, STMN3, SYK, SYN3, SYT12, TAP2, TBXA2R, TBXAS1,
TCP10L3, TEC, TEX13B, TFDP1, TFDP3, TIAL1, TIMELESS, TIMP1, TM9SF3, TMA7, TMCO1, TMEM143, TMEM94, TMSB10, TOR3A, TP73, TRAIP, TRAPPC9, TRHR, TRPC7, TSSK2, TTC22, TUB, TULP2, UNC45A,
USP34, VAMP5, VAX2, VIM, VPS4A, VSTM4, WDR59, WSCD2, XYLB, ZBTB17, ZBTB25, ZC3H3, ZFTRAF1, ZNF16, ZNF221, ZNF224, ZNF280B, ZNF34, ZNF440, ZNF467, ZNF614, ZNF665, ZNF710, ZNF821, ZNF85
